Organism: Homo sapiens
Source: Harmonizome dataset LINCS L1000 CMAP Signatures of Differentially Expressed Genes for Small Molecules
Set type: small molecule perturbation
Association: gene-small molecule associations by differential expression of gene following small molecule perturbation
Measurement: gene expression by L1000 assay

Increased expression (128):
- AQP3 (aquaporin 3 (Gill blood group))
- TCF7L2 (transcription factor 7 like 2)
- CHST15 (carbohydrate sulfotransferase 15)
- RND3 (Rho family GTPase 3)
- GRIA2 (glutamate ionotropic receptor AMPA type subunit 2)
- TMEM176A (transmembrane protein 176A)
- PTGDS (prostaglandin D2 synthase)
- CD24 (CD24 molecule)
- AKR7A2 (aldo-keto reductase family 7 member A2)
- ENPEP (glutamyl aminopeptidase)
- PAPSS2 (3'-phosphoadenosine 5'-phosphosulfate synthase 2)
- DDIT4 (DNA damage inducible transcript 4)
- FCGBP (Fc gamma binding protein)
- MME (membrane metalloendopeptidase)
- AKR1B10 (aldo-keto reductase family 1 member B10)
- OLFM1 (olfactomedin 1)
- ADIRF (adipogenesis regulatory factor)
- KRT4 (keratin 4)
- KCNK3 (potassium two pore domain channel subfamily K member 3)
- TACSTD2 (tumor associated calcium signal transducer 2)
- ABHD3 (abhydrolase domain containing 3, phospholipase)
- KRT19 (keratin 19)
- CFD (complement factor D)
- IFI27 (interferon alpha inducible protein 27)
- RAB25 (RAB25, member RAS oncogene family)
- IGFBP5 (insulin like growth factor binding protein 5)
- OLFML3 (olfactomedin like 3)
- CD14 (CD14 molecule)
- SLC4A4 (solute carrier family 4 member 4)
- RNASE1 (ribonuclease A family member 1, pancreatic)
- PDE4DIP (phosphodiesterase 4D interacting protein)
- RAMP1 (receptor activity modifying protein 1)
- MS4A4A (membrane spanning 4-domains A4A)
- PDGFRA (platelet derived growth factor receptor alpha)
- PLPP3 (phospholipid phosphatase 3)
- CEACAM6 (CEA cell adhesion molecule 6)
- TBXA2R (thromboxane A2 receptor)
- WLS (Wnt ligand secretion mediator)
- CRABP2 (cellular retinoic acid binding protein 2)
- CPM (carboxypeptidase M)
- MT1X (metallothionein 1X)
- RNASE6 (ribonuclease A family member 6)
- EMP1 (epithelial membrane protein 1)
- CD163 (CD163 molecule)
- CHI3L1 (chitinase 3 like 1)
- NR4A2 (nuclear receptor subfamily 4 group A member 2)
- IGFBP6 (insulin like growth factor binding protein 6)
- PTPRN2 (protein tyrosine phosphatase receptor type N2)
- STON1 (stonin 1)
- SSBP2 (single stranded DNA binding protein 2)
- GALNT12 (polypeptide N-acetylgalactosaminyltransferase 12)
- MTSS1 (MTSS I-BAR domain containing 1)
- SOX9 (SRY-box transcription factor 9)
- KRT15 (keratin 15)
- SPINT2 (serine peptidase inhibitor, Kunitz type 2)
- CRISPLD2 (cysteine rich secretory protein LCCL domain containing 2)
- RUBCNL (rubicon like autophagy enhancer)
- PLCB1 (phospholipase C beta 1)
- MT1H (metallothionein 1H)
- MT1F (metallothionein 1F)
- COL3A1 (collagen type III alpha 1 chain)
- CEP15 (centrosomal protein 15)
- SCGB2A1 (secretoglobin family 2A member 1)
- SPARCL1 (SPARC like 1)
- HCLS1 (hematopoietic cell-specific Lyn substrate 1)
- PERP (p53 apoptosis effector related to PMP22)
- HERPUD1 (homocysteine inducible ER protein with ubiquitin like domain 1)
- MT1G (metallothionein 1G)
- NEFH (neurofilament heavy chain)
- SLC67A1 (solute carrier family 67 member 1)
- HOXA10 (homeobox A10)
- FXYD3 (FXYD domain containing ion transport regulator 3)
- FHL1 (four and a half LIM domains 1)
- TPD52 (tumor protein D52)
- SIK1 (salt inducible kinase 1)
- DKK3 (dickkopf Wnt signaling pathway inhibitor 3)
- SERPINB5 (serpin family B member 5)
- CSTA (cystatin A)
- FKBP1B (FKBP prolyl isomerase 1B)
- TFF3 (trefoil factor 3)
- FAM107A (family with sequence similarity 107 member A)
- NPTX2 (neuronal pentraxin 2)
- RGCC (regulator of cell cycle)
- NTRK2 (neurotrophic receptor tyrosine kinase 2)
- UCHL1 (ubiquitin C-terminal hydrolase L1)
- SERPINB9 (serpin family B member 9)
- RTN1 (reticulon 1)
- IGFBP2 (insulin like growth factor binding protein 2)
- AKR1C3 (aldo-keto reductase family 1 member C3)
- PPP1R3C (protein phosphatase 1 regulatory subunit 3C)
- BLNK (B cell linker)
- C1QB (complement C1q B chain)
- C1QA (complement C1q A chain)
- SYT1 (synaptotagmin 1)
- SCGB1D2 (secretoglobin family 1D member 2)
- NT5E (5'-nucleotidase ecto)
- RGS10 (regulator of G protein signaling 10)
- CDH1 (cadherin 1)
- CES1 (carboxylesterase 1)
- KCNMA1 (potassium calcium-activated channel subfamily M alpha 1)
- S100A14 (S100 calcium binding protein A14)
- HES1 (hes family bHLH transcription factor 1)
- MYH11 (myosin heavy chain 11)
- LGALS1 (galectin 1)
- SFN (stratifin)
- DST (dystonin)
- CDKN2A (cyclin dependent kinase inhibitor 2A)
- FRZB (frizzled related protein)
- 1060P11.3
- IER3 (immediate early response 3)
- PFKM (phosphofructokinase, muscle)
- ALDH1A3 (aldehyde dehydrogenase 1 family member A3)
- CLCA1 (chloride channel accessory 1)
- GJA1 (gap junction protein alpha 1)
- MMP9 (matrix metallopeptidase 9)
- RNASE4 (ribonuclease A family member 4)
- HSPA2 (heat shock protein family A (Hsp70) member 2)
- PCSK1 (proprotein convertase subtilisin/kexin type 1)
- GSN (gelsolin)
- RARRES1 (retinoic acid receptor responder 1)
- KRT5 (keratin 5)
- PLBD1 (phospholipase B domain containing 1)
- MT1E (metallothionein 1E)
- C1orf54 (chromosome 1 open reading frame 54)
- TMEM176B (transmembrane protein 176B)
- MYLK (myosin light chain kinase)
- SYNM (synemin)
- LAPTM5 (lysosomal protein transmembrane 5)

Decreased expression (12):
AK1, ARL6IP1, CADM1, CDC25A, DHRS2, FOSL1, GATA3, LOX, MYH10, STUB1, TLCD3A, VCAN

Set: BRD-K45044657_-666_HEPG2_6.0_h_10.0_um
